# Lonafarnib_SW 1271

Organism: Homo sapiens
Source: Harmonizome dataset Tahoe Therapeutics Tahoe 100M Perturbation Atlas
Set type: drug perturbation
Association: gene-drug perturbation associations by differential expression of gene following drug perturbation
Measurement: gene expression by RNA-seq

Lonafarnib perturbation in SW 1271 cell line (Tahoe Therapeutics)

Increased expression (100):
GAPDH FNDC3B CD44 AHNAK IGFBP3 HSP90B1 SMAD3 SMYD3 ANXA2 BIRC3 ERO1A HIVEP2 CRIM1 ANKRD28 FMNL2 PALM2AKAP2 LOC112694756 EIF4G2 FNIP1 DSCAM CANX MBNL2 PRKCA MACF1 PABPC1
IMMP2L ABTB2 BHLHE40 ZSWIM6 TRIO ATXN1 NFAT5 PRELID2 NT5E P4HA1 ITGA2 OSMR NR4A3 JMJD1C EEF1A1 WAC EEF2 PLOD2 NAP1L1 TBC1D5 ANO6 YWHAZ IQGAP1 GLS2 IGF2BP2
SVIL SIK2 APLP2 KCNMA1 RBPJ NAMPT SAMD4A SQSTM1 NEDD4L CALU ATP2B1 POLR2A HNRNPA2B1 GBE1 AHNAK2 SLC4A7 ELL2 RORA ZNF292 HOOK2 MBNL1 TXNIP TAF1D AHCTF1 DTNA
PICALM ATP13A3 TRA2A YAP1 SEMA4B ARL15 OXSR1 NF1 NUP98 TPI1 MAP3K2 HELZ NDRG1 ERC2 ENO1 KMT2E YBX3 UBC ESYT2 MARCHF6 ITCH SPAG9 CSNK1A1 FBXL7 MGAT5

Decreased expression (100):
- ZC3HAV1 (zinc finger CCCH-type containing, antiviral 1)
- HMGA2 (high mobility group AT-hook 2)
- TMSB10 (thymosin beta 10)
- RIGI (RNA sensor RIG-I)
- DNER (delta/notch like EGF repeat containing)
- MT2A (metallothionein 2A)
- SPARC (secreted protein acidic and cysteine rich)
- HSPA5 (heat shock protein family A (Hsp70) member 5)
- CD55 (CD55 molecule (Cromer blood group))
- TPM4 (tropomyosin 4)
- RPL9 (ribosomal protein L9)
- FTL (ferritin light chain)
- BTG1 (BTG anti-proliferation factor 1)
- POTEF (POTE ankyrin domain family member F)
- MAP4K4 (mitogen-activated protein kinase kinase kinase kinase 4)
- SIPA1L3 (signal induced proliferation associated 1 like 3)
- SERPINE2 (serpin family E member 2)
- TEX14 (testis expressed 14, intercellular bridge forming factor)
- EFNA5 (ephrin A5)
- LMO7 (LIM domain 7)
- PSEN1 (presenilin 1)
- BMPR2 (bone morphogenetic protein receptor type 2)
- RPLP2 (ribosomal protein lateral stalk subunit P2)
- ATG7 (autophagy related 7)
- PCED1B (PC-esterase domain containing 1B)
- SCD (stearoyl-CoA desaturase)
- TIMP1 (TIMP metallopeptidase inhibitor 1)
- OASL (2'-5'-oligoadenylate synthetase like)
- RPL38 (ribosomal protein L38)
- PTS (6-pyruvoyltetrahydropterin synthase)
- SLC35F3 (solute carrier family 35 member F3)
- CALD1 (caldesmon 1)
- TM4SF1 (transmembrane 4 L six family member 1)
- RPL34 (ribosomal protein L34)
- RPS14 (ribosomal protein S14)
- WARS1 (tryptophanyl-tRNA synthetase 1)
- SRGAP1 (SLIT-ROBO Rho GTPase activating protein 1)
- ARFGEF2 (ARF guanine nucleotide exchange factor 2)
- UHMK1 (U2AF homology motif kinase 1)
- RBM39 (RNA binding motif protein 39)
- RPS6 (ribosomal protein S6)
- CNOT2 (CCR4-NOT transcription complex subunit 2)
- RPL12 (ribosomal protein L12)
- NLK (nemo like kinase)
- PRRC2B (proline rich coiled-coil 2B)
- PTPRK (protein tyrosine phosphatase receptor type K)
- PODXL (podocalyxin like)
- CAVIN1 (caveolae associated protein 1)
- NRG1 (neuregulin 1)
- RPL37A (ribosomal protein L37a)
- ARHGEF28 (Rho guanine nucleotide exchange factor 28)
- KNOP1 (lysine rich nucleolar protein 1)
- CCDC82 (coiled-coil domain containing 82)
- EGR1 (early growth response 1)
- KLF6 (KLF transcription factor 6)
- DDX17 (DEAD-box helicase 17)
- PCCA (propionyl-CoA carboxylase subunit alpha)
- MAML3 (mastermind like transcriptional coactivator 3)
- PMAIP1 (phorbol-12-myristate-13-acetate-induced protein 1)
- PHEX (phosphate regulating endopeptidase X-linked)
- MTHFD1L (methylenetetrahydrofolate dehydrogenase (NADP+ dependent) 1 like)
- TMSB4X (thymosin beta 4 X-linked)
- RPS25 (ribosomal protein S25)
- ZC3H3 (zinc finger CCCH-type containing 3)
- SEC13 (SEC13 homolog, nuclear pore and COPII component)
- SEC62 (SEC62 preprotein translocation factor)
- IFIT2 (interferon induced protein with tetratricopeptide repeats 2)
- AK1 (adenylate kinase 1)
- EIF5B (eukaryotic translation initiation factor 5B)
- RPS29 (ribosomal protein S29)
- HMGA1 (high mobility group AT-hook 1)
- BCL2L1 (BCL2 like 1)
- UNC13A (unc-13 homolog A)
- TMEM158 (transmembrane protein 158)
- MMP24OS (MMP24 opposite strand)
- RPL35A (ribosomal protein L35a)
- ACTG1 (actin gamma 1)
- SOS2 (SOS Ras/Rho guanine nucleotide exchange factor 2)
- SLC38A6 (solute carrier family 38 member 6)
- S100A10 (S100 calcium binding protein A10)
- RPS12 (ribosomal protein S12)
- LAMB1 (laminin subunit beta 1)
- FERMT2 (FERM domain containing kindlin 2)
- THBS1 (thrombospondin 1)
- TOMM20 (translocase of outer mitochondrial membrane 20)
- RPS19 (ribosomal protein S19)
- PRKACB (protein kinase cAMP-activated catalytic subunit beta)
- TPP2 (tripeptidyl peptidase 2)
- KLF3 (KLF transcription factor 3)
- HSPB1 (heat shock protein family B (small) member 1)
- CD63 (CD63 molecule)
- ENOSF1 (enolase superfamily member 1)
- MAP4K5 (mitogen-activated protein kinase kinase kinase kinase 5)
- INO80D (INO80 complex subunit D)
- TANC2 (tetratricopeptide repeat, ankyrin repeat and coiled-coil containing 2)
- SERF2 (small EDRK-rich factor 2)
- PLCB4 (phospholipase C beta 4)
- LIMA1 (LIM domain and actin binding 1)
- MAML2 (mastermind like transcriptional coactivator 2)
- NME7 (NME/NM23 family member 7)
